Gene set: BRD-A06352508_SB 218078_NPC_24.0_h_10.0_um
Species: Homo sapiens
Database: Harmonizome dataset LINCS L1000 CMAP Signatures of Differentially Expressed Genes for Small Molecules
Set type: small molecule perturbation
Association: gene-small molecule associations by differential expression of gene following small molecule perturbation
Measurement: gene expression by L1000 assay

Increased expression (32):
- ABCA8 (ATP binding cassette subfamily A member 8)
- ASS1 (argininosuccinate synthase 1)
- ATP2B1 (ATPase plasma membrane Ca2+ transporting 1)
- CDKN1A (cyclin dependent kinase inhibitor 1A)
- CEBPB (CCAAT enhancer binding protein beta)
- CXCL8 (C-X-C motif chemokine ligand 8)
- DDIT4 (DNA damage inducible transcript 4)
- DLK1 (delta like non-canonical Notch ligand 1)
- EIF4EBP1 (eukaryotic translation initiation factor 4E binding protein 1)
- EPCAM (epithelial cell adhesion molecule)
- FOS (Fos proto-oncogene, AP-1 transcription factor subunit)
- FOSL1 (FOS like 1, AP-1 transcription factor subunit)
- GADD45A (growth arrest and DNA damage inducible alpha)
- HERPUD1 (homocysteine inducible ER protein with ubiquitin like domain 1)
- KCTD5 (potassium channel tetramerization domain containing 5)
- LOC100505650
- MKNK2 (MAPK interacting serine/threonine kinase 2)
- MMP7 (matrix metallopeptidase 7)
- MT1M (metallothionein 1M)
- MTHFD2 (methylenetetrahydrofolate dehydrogenase (NADP+ dependent) 2, methenyltetrahydrofolate cyclohydrolase)
- NELL2 (neural EGFL like 2)
- NIBAN1 (niban apoptosis regulator 1)
- PEG3 (paternally expressed 3)
- PLK2 (polo like kinase 2)
- PMAIP1 (phorbol-12-myristate-13-acetate-induced protein 1)
- QPCT (glutaminyl-peptide cyclotransferase)
- RHOBTB3 (Rho related BTB domain containing 3)
- SCN3A (sodium voltage-gated channel alpha subunit 3)
- SERPINA1 (serpin family A member 1)
- SQSTM1 (sequestosome 1)
- TF (transferrin)
- WARS1 (tryptophanyl-tRNA synthetase 1)

Decreased expression (38):
- 1060P11.3
- AUTS2 (activator of transcription and developmental regulator AUTS2)
- CALD1 (caldesmon 1)
- CCNA2 (cyclin A2)
- CCNB2 (cyclin B2)
- CDH11 (cadherin 11)
- CEMIP2 (cell migration inducing hyaluronidase 2)
- CENPF (centromere protein F)
- CHEK2 (checkpoint kinase 2)
- CRABP2 (cellular retinoic acid binding protein 2)
- DAB2 (DAB adaptor protein 2)
- DLGAP5 (DLG associated protein 5)
- EFEMP1 (EGF-like fibulin extracellular matrix protein 1)
- ELOVL6 (ELOVL fatty acid elongase 6)
- EPB41L2 (erythrocyte membrane protein band 4.1 like 2)
- EPHA3 (EPH receptor A3)
- FYN (FYN proto-oncogene, Src family tyrosine kinase)
- FZD7 (frizzled class receptor 7)
- GGH (gamma-glutamyl hydrolase)
- ID3 (inhibitor of DNA binding 3)
- IGFBP3 (insulin like growth factor binding protein 3)
- IGFBP4 (insulin like growth factor binding protein 4)
- MEIS1 (Meis homeobox 1)
- METRN (meteorin, glial cell differentiation regulator)
- MFAP2 (microfibril associated protein 2)
- MRPS16 (mitochondrial ribosomal protein S16)
- MSMO1 (methylsterol monooxygenase 1)
- NCK2 (NCK adaptor protein 2)
- PRSS23 (serine protease 23)
- RAB31 (RAB31, member RAS oncogene family)
- SEPTIN11 (septin 11)
- SRI (sorcin)
- STMN1 (stathmin 1)
- TCF4 (transcription factor 4)
- TIMP3 (TIMP metallopeptidase inhibitor 3)
- TOP2A (DNA topoisomerase II alpha)
- ZNF22 (zinc finger protein 22)
- ZNF395 (zinc finger protein 395)
